CPC014 HCC515 6H-BRD-K68174511-10.0
Homo sapiens, Enrichr library LINCS L1000 Chem Pert

Set type: genes differentially expressed after treatment with a drug or compound
Resource: https://clue.io/

Up-regulated or higher (96):
ACTG1 ADCYAP1 ANK2 ARF6 ASTE1 BABAM2 BTN3A2 C11orf71 C5 CACNG5 CALD1 CASP5 CBLL1 CBX4 CCDC59 CCL25 CDC42EP1 CDH3 CDK13 CENPF CENPQ CEP164 CEP57 CFH CHST2
COL1A1 CREB1 CRTC1 CSTF2T CUL5 DCTN2 DHTKD1 DKK3 DLG5 DNAAF2 DPM2 DPY19L1 DSTN EDA EDNRB EEF1E1 EIF3G ELAC2 EPB41L2 FGFR2 FOXF1 FUT6 GABBR2 GARRE1 GREM2
GRIN2A GTPBP1 GUCY1B1 GUCY1B2 GZMA H2BC8 HCK HFE HINT1 HIPK3 HLA-DQB1 HSPA1A IGFBP3 ITGB5 KIAA0753 LILRB3 MAMLD1 MARS1 MTFR1 NOP10 NR1I2 NUP85 OPCML PAPPA POU5F1P4
PPP1R17 PRCP PSMA7 PTK2B PTPRF PWP1 REG1CP RHO SOX2 SPR SRSF11 STK10 TBC1D31 TERF2IP TLCD3A TRIM13 XRCC5 ZBTB3 ZBTB35 ZNF821 ZNF862

Down-regulated or lower (122):
ABCA5, ABCA6, ABHD6, ACYP2, ADAM17, ADAM3A, ADRA1A, AFF1, AGPAT4, AGRN, AKR1B1, ALDH1A1, ALDH9A1, ALDOA, ALOX5AP, AMOTL2, ANKRA2, APMAP, APOA1, ARHGAP25, ARPC2, ASXL2, ATP13A1, ATP8B2, AURKA,
B3GALT1, BABAM2, BLTP1, C10orf95, CACNA1I, CAPZA1, CAPZA2, CARTPT, CASQ2, CCL18, CCL5, CD53, CD55, CD86, CDC14B, CEP85, CEP97, CLEC1B, CLN3, CLSTN1, CMAS, COL18A1, COX7C, CPA2, CSGALNACT2,
CTSE, CYLC1, DCAF11, DECR2, DICER1, DNAI2, DNASE1L1, DPF2, DRD1, DTX2, EBAG9, EHMT1, EIF4B, ENPP1, EPS15, EPS8, FAM149B1, FAXDC2, FKBP1A, FRMPD4, GAS2, GDF3, GMDS, GPR22, HEBP1,
HEMK1, HLA-DMA, HLA-DRA, HLF, HLTF, HNRNPAB, IDH3A, IDUA, IFT74, IL15, IL16, IQGAP1, ITGA8, JMJD7, KAT8, KAZALD1, KDELR2, KIF5C, LINC01565, MAP2K7, MELK, MYO1F, NALF2, NEU2, NFIB,
NOP14-AS1, NPAS2, NPRL3, NR3C1, OCEL1, P2RY14, P2RY2, PHGDH, PIP4K2A, PLEKHH3, PPP2R5D, PRDM16, PRRC2C, PTPN13, RBCK1, RELB, RPAP1, SH3BP5, SYTL2, TBC1D1, TDRD3, TMEM230
